Gene set: Sivelestat (sodium tetrahydrate)_NCI-H661
Species: Homo sapiens
Database: Harmonizome dataset Tahoe Therapeutics Tahoe 100M Perturbation Atlas
Description: Sivelestat (sodium tetrahydrate) perturbation in NCI-H661 cell line (Tahoe Therapeutics)
Set type: drug perturbation
Association: gene-drug perturbation associations by differential expression of gene following drug perturbation
Measurement: gene expression by RNA-seq

Increased expression (100):
ZFAND3 PEG10 TSC22D2 HSPA5 CDH10 CDH6 PLPP1 PDE4D RLF RBM39 MRPS30 KDM3A PTK2 IGF1R RERE GALNTL6 FAM171B ADAM9 RAD21 COL5A2 MTF2 GAPDH PPP1R12A ZEB2 ANK2
DSCAM FNDC3B ZNF292 OLA1 PUM1 SUPT5H PGK1 KMT2C RTN4 CXADR YWHAZ JMJD1C THBS1 YWHAE TBL1XR1 EVI5 COL3A1 POLR2A ACTN4 SMURF2 PAFAH1B1 HNRNPC FOXP2 ITGB1 SRPK2
SRP72 STAG2 NUCKS1 ACSL3 ANKRD11 DNAJC1 B4GALT5 SEMA3A MATR3 BACH2 NFAT5 ANKRD33B TENM3 ACBD3 TRPS1 SETD5 MKLN1 HMGB2 HNRNPU HIF1A BTBD3 KAT6A RYBP RABGEF1 PDGFC
USP9X DYRK1A CSDE1 WSB1 GOLGA4 NIPBL MAP4 NAMPT UBE2G1 USP3 PSMD14 HSP90B1 ENAH PDIA3 MAP1LC3B MARCKS RAPGEF2 PARD3 STRN3 POU2F1 RBM27 PAK4 ZMYM2 GNB1 YWHAQ

Decreased expression (100):
- VIM (vimentin)
- CADM2 (cell adhesion molecule 2)
- CTNNA3 (catenin alpha 3)
- IMMP2L (inner mitochondrial membrane peptidase subunit 2)
- NPM1 (nucleophosmin 1)
- PTMA (prothymosin alpha)
- CTNNA2 (catenin alpha 2)
- TOP2A (DNA topoisomerase II alpha)
- RPS12 (ribosomal protein S12)
- SET (SET nuclear proto-oncogene)
- H1-4 (H1.4 linker histone, cluster member)
- CFL2 (cofilin 2)
- ZC3H12B (zinc finger CCCH-type containing 12B)
- PDCD5 (programmed cell death 5)
- RPS2 (ribosomal protein S2)
- RPL37A (ribosomal protein L37a)
- SNX6 (sorting nexin 6)
- DOCK5 (dedicator of cytokinesis 5)
- RPL37 (ribosomal protein L37)
- NTM (neurotrimin)
- RPL7 (ribosomal protein L7)
- ADGRV1 (adhesion G protein-coupled receptor V1)
- RPL26 (ribosomal protein L26)
- AKAP12 (A-kinase anchoring protein 12)
- CCDC88A (coiled-coil and HOOK domain protein 88A)
- DNAJC5 (DnaJ heat shock protein family (Hsp40) member C5)
- RPLP2 (ribosomal protein lateral stalk subunit P2)
- RPL5 (ribosomal protein L5)
- TEX11 (testis expressed 11)
- PCLO (piccolo presynaptic cytomatrix protein)
- TARS1 (threonyl-tRNA synthetase 1)
- PRKDC (protein kinase, DNA-activated, catalytic subunit)
- CCDC102B (coiled-coil domain containing 102B)
- PRKAG2 (protein kinase AMP-activated non-catalytic subunit gamma 2)
- H1-5 (H1.5 linker histone, cluster member)
- COXFA4 (cytochrome c oxidase associated subunit FA4)
- SERBP1 (SERPINE1 mRNA binding protein 1)
- CSMD3 (CUB and Sushi multiple domains 3)
- PSMA7 (proteasome 20S subunit alpha 7)
- FAM177A1 (family with sequence similarity 177 member A1)
- IGF2BP3 (insulin like growth factor 2 mRNA binding protein 3)
- VPS72 (vacuolar protein sorting 72 homolog)
- NCOR2 (nuclear receptor corepressor 2)
- CENPF (centromere protein F)
- TBCA (tubulin folding cofactor A)
- ARHGAP15 (Rho GTPase activating protein 15)
- EIF2S2 (eukaryotic translation initiation factor 2 subunit beta)
- SAMD4A (sterile alpha motif domain containing 4A)
- NHSL1 (NHS like 1)
- RPS6 (ribosomal protein S6)
- SSRP1 (structure specific recognition protein 1)
- HSPA8 (heat shock protein family A (Hsp70) member 8)
- GPX4 (glutathione peroxidase 4)
- FOXP1 (forkhead box P1)
- TPTE (transmembrane phosphatase with tensin homology)
- FTL (ferritin light chain)
- NLGN1 (neuroligin 1)
- PCDH11Y (protocadherin 11 Y-linked)
- MT2A (metallothionein 2A)
- GPC3 (glypican 3)
- EIF5B (eukaryotic translation initiation factor 5B)
- BCCIP (BRCA2 and CDKN1A interacting protein)
- TMSB10 (thymosin beta 10)
- RIMS2 (regulating synaptic membrane exocytosis 2)
- DNAJC8 (DnaJ heat shock protein family (Hsp40) member C8)
- LDHB (lactate dehydrogenase B)
- FNIP1 (folliculin interacting protein 1)
- KTN1 (kinectin 1)
- EPS15 (epidermal growth factor receptor pathway substrate 15)
- NRDC (nardilysin convertase)
- RPL12 (ribosomal protein L12)
- PA2G4 (proliferation-associated 2G4)
- RFC3 (replication factor C subunit 3)
- EEF1G (eukaryotic translation elongation factor 1 gamma)
- KRR1 (KRR1 small subunit processome component)
- HSPE1 (heat shock protein family E (Hsp10) member 1)
- ID3 (inhibitor of DNA binding 3)
- SRP14 (signal recognition particle 14)
- KMT5B (lysine methyltransferase 5B)
- PUS7 (pseudouridine synthase 7)
- HADHA (hydroxyacyl-CoA dehydrogenase trifunctional multienzyme complex subunit alpha)
- CMSS1 (cms1 ribosomal small subunit homolog)
- ADGRL2 (adhesion G protein-coupled receptor L2)
- SOAT2 (sterol O-acyltransferase 2)
- FKBP1A (FKBP prolyl isomerase 1A)
- YBX1 (Y-box binding protein 1)
- RPS29 (ribosomal protein S29)
- TIAM2 (TIAM Rac1 associated GEF 2)
- FER (FER tyrosine kinase)
- CKAP5 (cytoskeleton associated protein 5)
- NUP85 (nucleoporin 85)
- ZRANB3 (zinc finger RANBP2-type containing 3)
- TAGLN2 (transgelin 2)
- PPM1G (protein phosphatase, Mg2+/Mn2+ dependent 1G)
- PABPN1 (poly(A) binding protein nuclear 1)
- RRM2 (ribonucleotide reductase regulatory subunit M2)
- MAP2K5 (mitogen-activated protein kinase kinase 5)
- SYNE2 (spectrin repeat containing nuclear envelope protein 2)
- SLC38A9 (solute carrier family 38 member 9)
- KLF10 (KLF transcription factor 10)
